# Genes Down-Regulated In HD Grade 0 Markers In Human Frontal Lobe BA4 (HG-U133A) GSE3790

Organism: Mus musculus
Source: Enrichr library HDSigDB Mouse 2021
Set type: gene signatures collected for Huntington's disease research
Resource: https://www.hdinhd.org/

Genes (216):
A2m, Abca2, Acad8, Acot7, Acp1, Adam23, Add1, Adora1, Agap2, Agpat3, Ajap1, Akap1, Akt2, Anp32a, Ap2b1, Ap3d1, Apba2, Aplp2, Apool, Arf1, Arhgap26, Arhgap35, Arhgdia, Arhgef2, Arhgef4,
Arid1a, Arih2, Asb1, Atp2a2, Atp6v0a1, Bcl2l1, Bin1, Brsk2, Bsg, Btbd2, Cacnb1, Cacng2, Cdc37, Cdk10, Cdk11b, Cdk16, Celsr2, Cenpt, Cep68, Chka, Clasp2, Clptm1, Cnot3, Cnot8, Csnk1a1,
Csnk1d, Csnk2a1, Ctnna1, Dapk3, Dcn, Dhx30, Dst, Dtx3, Edc3, Elmo2, Etv1, Evl, Exoc7, Fads3, Fbxw7, Fhl1, Flii, Fn1, Foxo3, Fscn1, Fus, Fzr1, Galnt2, Gas7, Gde1,
Glyr1, Gnb1, Gpc1, Gpr137, Grin1, Grk2, Hnrnpc, Hnrnpu, Hsf1, Hspd1, Huwe1, Idh3a, Ifrd1, Ilrun, Iqsec1, Itpr1, Jph3, Kcnj9, Kpna6, Lamp1, Larp1, Larp4b, Limch1, Limk1, Lmo2,
Macf1, Map1b, Map2k2, Map3k12, Map3k7, Map7d1, Mapk8ip1, Mapk8ip2, Mapk8ip3, Mapre2, Mapt, Maz, Mfn2, Mia3, Mlxip, Nbn, Ncdn, Ncoa1, Nfyc, Nolc1, Nono, Nucb1, Numa1, Nup62, Nup98,
Oga, Ogt, Oprl1, Orai2, P4hb, Pde4a, Pde4b, Pex5, Pi4kb, Picalm, Pip4k2b, Pip5k1a, Pkd1, Plcl2, Polr2e, Polr2j, Pom121, Ppp2r5d, Prkaca, Prkdc, Prpf31, Ptp4a2, Ptpn11, Ptprf, Ptprn,
Ptprn2, Rab3gap2, Rabep1, Ralgds, Ranbp3, Rangap1, Rap2a, Rap2b, Rbm5, Rbms1, Rc3h2, Rere, Rgs5, Rnft2, Rtf1, Scamp5, Scn2b, Senp3, Sh3glb2, Shc1, Sik3, Sirpa, Slc25a28, Slc2a3, Slc6a7,
Slc6a8, Slc7a8, Slco2b1, Smarca4, Snca, Spg7, Spock2, Sptbn1, Srsf1, St3gal2, St6gal1, Stmn3, Stx16, Syt5, Tgoln2, Tle4, Tm9sf4, Tmem259, Tmem59l, Tmem63a, Tnk2, Tnpo2, Tom1l2, Tpgs2, Tpp1,
Tppp, Trappc10, Tsfm, Tsr3, Ttpal, Tug1, U2af2, Ube2g2, Ube3b, Ube4b, Ubtf, Vamp1, Vamp3, Vps39, Wdr91, Zer1

Study: GSE3790
